TBK1 knockdown 96h HCC515
Homo sapiens, Enrichr library L1000 Kinase and GPCR Perturbations

Set type: genes differentially expressed after knockdown, knockout, mutation or overexpression of the named gene
Resource: https://clue.io/

Up-regulated or higher (300):
ABCB4, ABCC6, ACSBG2, ACSL6, ACTL7B, ADAM3A, ADAM9, ADCYAP1R1, ADGRE1, ADRB1, AEN, AFF1, AIMP2, AKAP4, ANGPT4, ASMT, ATF7, ATP6V0A2, ATXN3, ATXN3L, AURKA, AURKC, AVIL, AVPR2, AZGP1P1,
B3GALT1, B4GALT7, BCKDHB, BFSP1, BIN3, BPY2, BRD8, BRF1, BTG4, BTN2A2, C22orf31, C22orf46P, C2CD2L, C5AR2, CACNA1B, CAPN10, CASS4, CATSPERZ, CCDC70, CCZ1, CDKL5, CDKN2A-AS1, CELSR1, CGGBP1, CHEK2,
CHRND, CHST10, CIITA, CLBA1, CNGB3, COLQ, CPEB3, CREBBP, CRYGC, CUL3, CYP2A7P1, CYP3A43, DDX18, DIAPH1, DMAC2L, DNAAF8, DNAJC8, DPEP3, DRD3, DRICH1, DTNA, DUX4L8, DYRK1A, EDN2, EFCAB6,
EFNA4, EP300, ERAP1, ERICH1, FAM182B, FAM186A, FANCI, FAS, FASTKD4, FCAR, FETUB, FGFR2, FHL5, FN3K, FNDC8, FOXB1, FOXD3, FRMD8, FZD9, GLRA1, GNG13, GOLGA6A, GPLD1, GPR135, GPR75,
GSG1, GTPBP1, GYS2, H3-4, H4C7, HCRTR1, HLA-DOA, HOXA2, HOXB8, HSPA1L, HTR5A, ID2B, IFIH1, IFNA21, IFNA6, IGF1R, IKZF2, IL12RB1, IL33R, ILF3, INPP4A, INSL6, INTS15, IRGC, ITPK1,
JAK2, KAT8, KCNQ3, KDM4D, KEAP1, KHDC4, KIR2DL1, KIR2DL2, KLHL18, KLHL29, KLRC4, KNL1, KRT84, LBX1, LCAT, LDHAL6B, LENEP, LHX5, LINC01558, LIPT1, LMO7, LOC100129648, LOC100130741, LOC100287483, LOC51145,
LOC646934, LOC730227, LPAL2, LPAR2, LRIT1, LRRC3, MAMLD1, MASP2, MAST2, MCF2L-AS1, MCRS1, MIIP, MLL4, MMP16, MORC3, MRPL46, MTNR1B, MTRF1, MUSK, MYH15, MYLK, MYO5A, NBR2, NF1, NFKB2,
NKX2-5, NKX2-8, NOS2, NOS3, NR6A1, NTN3, NUBP1, NUDC, NUP107, NXF2, ODF1, OGFR, OPN1SW, OR52A1, OR7C1, OR7E19P, OTUD7B, PARK7, PARP3, PASK, PATZ1, PAX8, PCNX1, PDE11A, PGAM2,
PGP, PHAF1, PIGV, PIK3CB, PIK3R4, PIKFYVE, PLSCR2, PPARD, PRB4, PRDM16, PRM1, PRM2, PSORS1C1, PTGER1, PTPN21, PZP, QKI, RBM12B-AS1, RBMXL2, RELB, REST, REV1, RFX5, RGR, RPS6,
RRAGB, RSPH6A, RUNX2, RXFP3, SAMD4A, SCIN, SCN5A, SFRP5, SHCBP1L, SIRT5, SLC11A1, SLC14A2, SLC2A11, SLC66A1, SNAPC5, SOAT2, SORBS1, SOS2, SOX30, SPATA1, SPATA31C2, SPO11, ST3GAL5, STAP2, STX17,
SYNGR3, SYNGR4, TAF4, TAS2R8, TBL1Y, TBX5, TEKT2, TELO2, TEX28, TLR4, TMEM94, TMEM97, TMOD2, TNP2, TRMT9B, TSGA10, TSKU, TSLIG2, TSPY1, TSSK1B, TTC21B, UBE2C, UBE2D1, UBE2D4, UBQLN3,
UBTD1, URB2, USP6NL, USP7, VENTXP1, VPS53, WDR25, WNT1, WSCD2, WTAP, XYLB, ZBTB1, ZC2HC1C, ZCWPW1, ZIC4, ZNF200, ZNF208, ZNF263, ZNF280B, ZNF391, ZNF442, ZNF518A, ZNF75D, ZNF780B, ZNHIT2

Down-regulated or lower (300):
ADAMTS6, ADM, AKAP10, AKAP5, ALAS1, ALPG, ALX3, AMIGO2, AMN, ANO2, API5, ARHGAP1, ARL2BP, ARL4D, ARSD, ASB1, ASCL3, ASIC4, ATF7IP, ATP4B, ATP6V0A1, ATP6V1D, ATXN2L, BAZ2A, BBS7,
BET1L, BIRC5, BMP3, BRIP1, BRSK2, BTRC, C10orf88, C13ORF41, C14ORF56, C14orf93, CACNA1F, CAMSAP1, CANT1, CAPN2, CBFA2T2, CCDC87, CDC27, CDH8, CDK20, CDKN2B, CEACAM3, CELF3, CHAT, CHRNB3, CLOCK,
CNGB1, CNTN2, COL19A1, COPA, CRK, CRX, CUZD1, CYCS, CYP2A13, DDAH1, DENND6B, DIS3, DISC1, DOCK9, DUS4L, DUSP21, DYRK1B, EDRF1, EFR3B, ELK1, EML2, EPHA5, EXO5, EXOC3, EXOC6B,
FAM163A, FASTK, FAT1, FER1L4, FFAR3, FGF16, FMO6P, FUT2, GAS8-AS1, GDAP1, GFM1, GJA9, GLE1, GM2A, GML, GNAT1, GNL3L, GNL3LP1, GOLGA1, GPATCH4, GPR31, GPRIN2, GRIN2B, GRIP2, GRM6,
GSN-AS1, GSTCD, GUCA1B, GUSBP11, H2AC4, H2BC17, H3C12, H4C1, HEMK2, HIF1AN, HNF1A, HOXB2, HOXB6, HOXD9, HTR1D, IFNA7, IL19, IL22, INE1, INPP5B, IPPK, IRGQ, IST1, KCNC4, KCNJ9,
KCNMB2, KIAA0408, KIAA1654, KLF12, KLF17P1, KLHL22, KRT32, KRT33B, KRT35, KRTAP2-4, KSR1, LARP6, LCMT2, LINC00574, LINC02249, LINC03124, LLPH, LMO1, LOC100131532, LOC157562, LOC729164, MAML3, MAN1A2, MAP3K13, MBTPS2,
MCM3AP, MCPH1, MED14, MEST, MIP, MKRN7P, MOGAT2, MPI, MRPS12, MSH3, MTMR10, MTNAP1, MYCNOS, MYRF, N4BP2L2-IT2, NALF1, NDST1, NDUFAF5, NMT1, NOS1, NPY4R, NRF1, NTNG1, NXPH3, OCRL,
OGA, OR10H2, OR11A1, OR12D3, OR1E1, OR2S2, OR5I1, OR7A17, OR7A5, OSBPL7, OTOR, OVOL1, PAFAH1B3, PAK4, PARVA, PAX3, PCDHA9, PCDHGB5, PCLO, PCYT1A, PDE1C, PDE6A, PDZD7, PHF20L1, PIK3C3,
PKDREJ, POLR1F, POU6F1, PPFIA3, PPIB, PPIP5K1, PPM1E, PPP5C, PRDM5, PREPL, PRMT2, PRPF31, PSD, PTPN1, PYY, QPCTL, QSER1, R3HCC1L, RAB35, RAB6A, RAB7A, RABEP1, RASA3, RBPJL, RECQL5,
RFC1, RINT1, RNASEL, RND3, ROM1, RORB, RPAP1, RPS14, RTF1, SAA3P, SDHA, SDHAP1, SEC14L5, SEMA6D, SERPINB13, SIK2, SIRT2, SKP2, SLC28A2, SLC66A3, SLC67A1-AS, SLC68A1, SLC7A10, SPRY4, SQSTM1,
ST3GAL4, ST6GALNAC4, STRN, SYDE1, SYNJ2, SYP, SYT12, TAAR2, TACR1, TADA2A, TAF6L, TAF9B, TARS2, TAS2R13, TAS2R3, TERF2IP, TGFBR1, THAP3, TIMELESS, TIMM50, TMCO6, TMEM238L, TOP3A, TP53AIP1, TP63,
TRADD, TRIB3, TRIM3, TRPM6, TUBB6, U2AF2, UAP1L1, UBE2D2, UEVLD, UNC13A, UNC45A, USP22, USP29, VAC14, WDR76, XPNPEP3, ZBTB6, ZCCHC4, ZFHX2, ZNF154, ZNF343, ZNF480, ZNF510, ZNF821, ZSWIM8
